Gene list: CPC006 HCC15 6H-BRD-K73261812-10.0
Species: Homo sapiens
Database: Enrichr library LINCS L1000 Chem Pert
Set type: genes differentially expressed after treatment with a drug or compound
Resource: https://clue.io/

Up-regulated or higher (70):
NQO2, RFC2, UBQLN2, DHX9, TAPBPL, CBLL1, KDM4A, EDEM1, DCAF10, ELAC2, CTNND2, CABP5, GMDS, ASAP2, C2CD5, TRIM13, CEP76, ABI2, KLHL9, MDN1, KLHL27, HTR3A, XK, CYTH1, PSORS1C2,
DBH, SOS2, NPRL3, ATP2C1, GRID2, RFX1, MVB12B, DDX31, SLC27A3, SLC19A4P, ACTB, MAIP1, FBXO38, FSD1, GRIK1, CYP3A43, LDLRAP1, SLC29A1, CACNA1G, C5, CTF1, ANK1, DNMT1, MPZL1, MNAT1,
DRD2, DNAH9, C3, ANKRA2, FOXC2, TMEM132A, PLSCR2, FYN, BEX4, ANP32A, ITGA4, AMHR2, COL8A2, GYS1, ADH5, HUS1, AP1S1, ASRGL1, GJB3, CDH3

Down-regulated or lower (44):
ZNHIT2 ADSL EML3 VPS26C NR2F6 ERC2-IT1 DPM3 ZNHIT6 CENPC PRB1 HADHA EID1 RETREG2 MELK ZNF91 ZNF79 IGHM C2orf72 TUBB6 ZNHIT3 DRD1 HSPH1 ZNF783 DRAM1 ATP6V0E1
ZNF586 CREM MYDGF APOA1 ST3GAL6 CEACAM5 ADCK2 CREB3L1 GAP43 CASP10 FMO2 BAHD1 ZNF787 EHD3 SMYD3 PNLIPRP2 ASGR1 BABAM2 ADGRB1
